BRD-K93623501_NCGC00186101-01_A375_6.0_h_10.0_um
Homo sapiens, Harmonizome dataset LINCS L1000 CMAP Signatures of Differentially Expressed Genes for Small Molecules

Set type: small molecule perturbation
Association: gene-small molecule associations by differential expression of gene following small molecule perturbation
Measurement: gene expression by L1000 assay

Increased expression (21):
- FABP4 (fatty acid binding protein 4)
- LYN (LYN proto-oncogene, Src family tyrosine kinase)
- 1060P11.3
- TFF1 (trefoil factor 1)
- CD86 (CD86 molecule)
- RAD23B (RAD23 nucleotide excision repair protein B)
- MT1M (metallothionein 1M)
- SYNE3 (spectrin repeat containing nuclear envelope family member 3)
- HOPX (HOP homeobox)
- HHEX (hematopoietically expressed homeobox)
- CPS1 (carbamoyl-phosphate synthase 1)
- TFPI (tissue factor pathway inhibitor)
- CST3 (cystatin C)
- MNDA (myeloid cell nuclear differentiation antigen)
- RBM47 (RNA binding motif protein 47)
- CA2 (carbonic anhydrase 2)
- BASP1 (brain abundant membrane attached signal protein 1)
- UBE2E1 (ubiquitin conjugating enzyme E2 E1)
- HSD11B1 (hydroxysteroid 11-beta dehydrogenase 1)
- IKZF1 (IKAROS family zinc finger 1)
- CITED2 (Cbp/p300 interacting transactivator with ED-rich tail 2)

Decreased expression (9):
DKK1, PEG10, PLAT, SLC12A2, PIK3CA, MAP1B, S100A2, PAPSS2, ANK3
